Silenced gene: SYNCRIP
Species: Homo sapiens
Database: CM4AI KOLF21J CRISPRi Gene Perturbation Atlas, Harmonizome

Up-regulated genes (207):
VSX1, CD34, RETREG2, MAS1, NELFB, IDI1, SH3TC2, TTC16, HAL, INSRR, PRICKLE4, PRORP, CXCR6, PTH1R, NANOS3, ADAM21, DEPP1, SQOR, SCT, CLDN22, IFNK, EIF5AL1, ZDHHC3, CXCL13, C7,
PCDHGA3, COXFA4L2, TMEM31, PPP1R27, IL2RA, QTRT1, MIB2, PLEKHG6, IMPG1, DUS3L, CPB1, GDNF, CRHBP, SPATA22, SPDYE6, ACTN2, YY2, SRGAP2C, SIGLEC9, WFDC6, FLACC1, VSTM2A, SPMIP11, HPX, GNLY,
CD33, SLX1A, SPMAP1, LEUTX, MUC1, PECAM1, IL9R, CYP2F1, IFI27L2, MPP4, UNC13C, KLF1, TMEM204, TMIGD3, SKOR2, LCNL1, CSNK1A1L, C2CD4A, LOXL4, THSD1, EZHIP, SEPTIN12, H3C13, C2orf66, TSPAN19,
MPND, OOSP1, SPEGNB, HEPN1, DCPS, TEX52, CCDC116, MUC5B, ASB15, DHX57, LRCOL1, ODAPH, RNF44, PRRX1, AWAT2, OCLN, TAF7L, ANXA10, CCL5, PCDHB11, SPATA9, FMOD, SBSN, NLRP3, MYH13,
TSC1, CYP26B1, TAT, CLEC18B, B4GALT3, FKBP6, VWA3A, DMRT2, OR2D3, SRD5A2, FAM9B, NCBP2, NWD2, DRC7, CDH17, TPPP3, NRN1, CABYR, RHOXF2, FABP4, ALOX5AP, B4GALNT1, SLFN12L, CHRND, ZC3H11D,
PCDHB6, PLA1A, SLC38A3, TSPAN32, CACNA1B, NTRK1, LBHD1, ETV3L, EFCAB3, SAA1, BZW1, NKAPL, SMIM23, IL12RB1, PGCKA1, ZNF805, MLANA, VMO1, GJC2, PTGS2, PRKRIP1, PLXDC1, PRSS54, P2RX6, ACY3,
COL20A1, NDUFA12, CKM, FCMR, ADGRG7, GPD1L, CAPSL, CNGB1, LGALS2, MZB1, TBX5, CCN5, CYRIB, ANGPTL5, BSX, TAS2R5, SLC7A8, MYOCOS, CTSS, NEFM, RAB7B, BOD1L1, KNG1, WDFY4, ACE2,
OR6B1, KLHL41, UHMK1, SLIRP, PKP1, PCDH8, ANKRD34A, FOXD4L5, GML, PAX5, TCN1, GATA6, FOSB, SLITRK1, CLPTM1L, CFP, GPR20, C3orf22, CYP3A43, PLAAT4, UAP1L1, PTGDR2, NDUFA6, ZSWIM7, TP53I13,
ALPG, F2RL3, CALCA, SECTM1, LYPD5, BCL2L15, NYX
